# Flubendazole-1200 mg/kg in Corn Oil-Rat-Liver-5d

Organism: Rattus norvegicus
Source: Enrichr library DrugMatrix
Set type: genes differentially expressed in rat or human cells and tissues after a compound
Resource: https://ntp.niehs.nih.gov/drugmatrix/

Up-regulated or higher (312):
Cyp3a18, Vkorc1, Smpd1, Psmb7, Map2k5, Dnase1l3, Glul, Sdcbp, Psma5, Sod1, Sec11a, Rps17, Aldh3a2, Lypla1, Dlat, Vdac3, Prdx1, Depp1, Irak1, Ifngr1, Chdh, Wbp1l, Os9, Hmga2, Xylb,
Uqcrh, Clec4a3, Tob2, Ammecr1l, Urod, Ufsp2, Tmed10, Tmed9, Rpl12, Rpl10a, Psmc2, Nlgn2, Psmd2, Gsta2, Arl8b, Tagln2, Hao2, Tubb4b, Slc40a1, Pkdcc, Mrps33, Coq3, Luc7l2, F10, Lgals8,
Fkbp1a, Rps10, Bsg, Anpep, Urah, Rnls, Nipsnap1, Cyp51, Hnrnpk, Gpm6a, Slc22a18, Hypk, Abcb11, Cdk1, Mbl1, UGT1A6, Sec11c, Rps3a, Mfn2, Diaph1, Use1, Fh, Aox1, C1qa, Atp6ap2,
Ube2b, Bola1, Macroh2a1, Cops4, Reep6, Osbpl9, Rbm39, Gusb, Atg12, Kdelr2, Prelid1, Rpl39, Egfr, Stbd1, Itpa, Pacc1, Abcb6, Tmed2, Asgr1, Cox5a, Pcca, Pgam1, Ggh, Cdc42ep4, Akr1c14,
Rps19, Mrps30, Fmo1, Acss2, Stt3b, Rbis, Mtus1, Ephx2, Tsc22d3, Rfc1, Rps15, Dhtkd1, Cdip1, Carhsp1, Nr1h4, Glod5, G6pc1, Ppp1cb, Mif, Dpagt1, Pmpca, Ube2l6, Herpud1, SULT1C1, Churc1,
Insig2, Il6r, Atp5mc2, Enc1, HSD3B, RT1-Da, Usp14, C1qbp, Rbm8a, Haao, Tmem97, RGD1561181, Cyp2e1, Vdac2, Hadh, Phb2, Ddc, Ndufa10l1, Psme2, Mtarc2, Ca3, Tsku, Pgcka1, Apoa2, Nipsnap3a,
Chchd3, Uqcrc2, Cr1l, Ca5a, Atp5mf, Fgf9, Zfp189, Nptxr, Cyp7a1, Maob, Msmo1, Cltc, Rack1, Tmem50a, Popdc2, Slc25a3, Mrfap1, Cisd3, Pck1, Nsdhl, Ahcy, Cyp3a23-3a1, Rbm10, Mvd, Ndel1,
Alad, Upb1, Cfl1, Slc22a1, Ifrd1, Sdf4, Kmo, Eif3h, Tacr1, Ece1, Echdc2, Gstm1, Mdh2, Ndufb7, Gckr, Ttn, Ap2m1, Sult1e1, Pfkfb1, Ugdh, Ndufa5, Tm9sf1, Lamp1, Rbbp7, Cd14,
Enpep, C2, As3mt, Cdc50a, RGD1565889, Psmb3, Calm2, Enpp3, Park7, Serpina10, Fbxw5, Avpr1a, Fabp1, Acadl, Cyp2c11, Asgr2, Hacl1, Rps20, Aadat, LOC679725, Hmgcr, Pah, Rnf128, Mgmt, Lhpp,
Nit2, Dennd2b, Fth1, Hmgn1, Chmp5, Rbp1, Acsm2, Ccl6, Ndufa3, Hnrnpm, Spcs3, Nme2, Pitrm1, Cd74, Rps8, Gstt3, Hsd17b12, Apoo, Rpl29, Sod2, Clk4, Cyp2f4, C5l1, Adora3, Nqo1,
Adh1c, Emc3, Serf2, Gck, Cyb5a, Acly, Spp2, Serbp1, Pdia5, Acadm, Rpl23, RGD1564906, Psmc1, Trim5, Ppp1r3c, Apoa5, Cyp2c6, Tgfbr1, Stmn1, Echdc1, Hp, Slc22a7, Cops6, Rpl32, Tst,
Tspan12, Cdh17, Srd5a1, Apoa1, Ldhal1, Ankrd13c, Cxcl9, Cept1, Gfm1, Pnp, Rpsa, Shfl, Wdr83os, Dpp4, Lamp2, Psme1, C1qb, Akr1a1, Dnajc3, Tpt1, Tgoln2, Sult1a1, Zfp354a, Vtn, Irf2bpl,
Rnase4, Ndfip1, Nme1, Tfrc, Apoc1, Rpl6, RGD1565157, Pon1, Tle5, Atp5mc3, Rpl10, Adss2

Down-regulated or lower (288):
Apoe Atp5mc1 Slc25a30 Hspe1 Nfe2l2 Btg2 Tmem14c Hrg Nap1l4 Mpc1 Smim14 Sparc Ebp Gda Pet100 Crem Tpsb2 Ier2 Hpn Nedd8 Prdx4 Phlda3 Kcna2 Lamtor1 Akr1d1
Sult2a1 Gjb1 Srsf5 Slc27a2 Uxt Dgat2 Gbe1 Cxxc5 Abhd14b Mterf4 Serping1 Naxd Mpnd Cops9 Mgst1 Gnmt Mrps5 Pecr Lcat Mcrip2 Slc25a10 Wfdc2 Hoga1 Slc34a2 C9
C4bpb Nubp1 Atp5f1c Slc6a18 Acox1 Hal Pttg1ip Tsc22d1 Selenop Cox14 Eif4a1 Pgap6 Proc Gemin6 Srm Atf3 Cpq Ubl4a Ftcd Adprs Dmgdh Eif2s2 Ugt2b15 Rrp7a Apcs
Sephs2 Cstb Icam1 S100b Macrod1 Pklr Creg1 Thada Plau Slc66a2 S100a9 Dab2ip Serpina3c Mal2 Atp6v0b Ppp1ca Mrps35 Sdhb Txn1 Dexi Tmem126a Khk Wbp2 Eif2s1 Pdia4
Ube2z CES5 Rarres2 Katnbl1 Pccb Pfdn1 Adi1 Prkd3 Slc6a13 Rpl21 Ehhadh Gsta3 Aldh6a1 Jun Tram1 Comt Notch2 Ang Rpl18 Baat Eci3 Crot Sar1b Fgb Swi5
Tmem205 Clp1 Asic3 Commd5 Pdia3 Acads Tm4sf4 Itih3 Id2 Ctdsp1 Timm8a1 Srsf11 Gk Smad5 Mbd3 Sec22b Nit1 Timm10 Hand1 Arf5 Orm1 Mag Mlycd Zc3h15-ps3 Atp5pb
Abcc2 Lage3 Serpina3n Fmo5 Echs1 Abcc6 Cd302 Gnpnat1 Psma6 Slc25a25 Cyp2c22 Acaa2 Ethe1 Lrp1 Hsd17b2 Ctsc Akap4 Cxcl1 Nrep Prph Cyp2a2 Eif3g Dpys Col18a1 Hsd17b10
Itih4 Cdc42 Fbp1 Enpp1 Mat1a Rida Vps51 Cfi Etfb Lman1 RGD1309362 G0s2 Grpel1 Isoc2b Acsl1 Msrb1 Coa5 Serpina3m Csrp1 Tat C3 Tmbim6 Rcl1 Jagn1 Araf
Suclg1 Agpat2 Eif5 Manf Gc Bnip3l Rps6 Hacd2 Arg1 C4bpa S100a16 Fabp7 Ibsp Pfdn5 Plg Stard10 Id3 Cisd1 Trir C18h18orf32 Atp5f1d Tln2 Acta2 Gne Agt
Slc38a3 Vps29 Clu Cp Chst10 Cideb Osgin1 Babam2 Txndc12 Alas2 Ces1c Pabir1 Pts Ghdc Sigmar1 Chac1 Serpind1 Canx Cycs Rai14 Psmd4 Ninj1 Ppa1 Cpb2 Abhd8
Gadd45gip1 Dcxr A2m Sds Ugp2 Stac3 Tmem176a Psmb4 Csad Acox2 Mpp1 Mtarc1 Fetub Fbxo9 LOC120101643 Yrdc Pole4 Rnf10 Clcn1 Zfp36l1 Ldha Cyp1a2 Retsat Acaa1b Prg2
Grhpr Alb Psmg1 Selenof Sert1 Polr2i Hhex Cmbl Slc25a20 Eef1b2 Myd88 Pxmp2 Tbca
